SH3PXD2B
Homo sapiens, CM4AI KOLF21J CRISPRi Gene Perturbation Atlas, Harmonizome

Up-regulated genes (213):
ACKR2, ACO1, ADGRF4, ADORA3, ALPK2, ANGPTL6, ANXA2R, APLNR, APOBEC4, APOC2, ASB11, ASB2, ASIC4, ATOH8, AZGP1, BAAT, BCL2A1, BDKRB1, BTBD16, C18orf63, C8orf48, CA10, CACNA1I, CALHM1, CALML6,
CAPN14, CCDC116, CCDC152, CCN3, CCNYL1, CCR10, CCR9, CD209, CD3D, CD79A, CDH10, CDH5, CDKN3, CGB7, CIMIP2B, CLXN, CPA3, CPXM1, CSF3R, CSMD3, CTCF, CTU1, CTXN2, CXCR6, CYP2D6,
DHH, DHX37, DIO3, DLG4, DMD, DMRTC1, DPPA4, DRP2, ECM1, EGR2, FAM114A1, FAM180B, FAM181B, FAM81B, FARS2, FBXO34, FBXO9, FCMR, FKBP7, FLNB, FMR1NB, FPR2, FRMD6, GAB1, GABRA3,
GAL3ST2, GARIN5B, GC, GJB2, GLOD4, GLRA3, GMEB1, GMIP, GMPPB, GNAZ, GPBAR1, GPR150, GPR179, GPR26, GRAPL, GRM6, GRP, GUCA1A, GYS2, H2AC1, H3C13, HES4, HKDC1, HLX, HOPX,
HSPA4L, IFT20, IGF2, IL36B, IL40, KBTBD11, KCNA2, KCNF1, KCNN4, KRT28, KRT3, KRTAP8-1, LGSN, LOC112694756, LRRC71, LY6L, LYZ, MAGEA3, MAGIX, MAJIN, MS4A12, MSC, MSMP, MT1A, MTX2,
MUTYH, MYBPC3, MYMX, NIPAL4, NQO1, NRAP, NTRK1, NWD2, NXT1, OIP5, OR10A2, OR1L8, OR2J1, OR5AN1, OR8H1, P2RY2, PADI6, PBOV1, PCDHGA9, PDCD1, PFN4, PHGR1, PMCH, PMIS2, POSTN,
PRDM7, PRM1, PROP1, PRPH, PRR15L, PRR4, PSG8, PSG9, PSMC1, PTCRA, PTP4A1, RAB3GAP1, RAMACL, RDH13, REN, RIIAD1, SAMD5, SCN2B, SELL, SHC4, SIX3, SKOR2, SLC17A8, SLC23A1, SLC25A52,
SLC38A8, SMG9, SMIM17, SPDYE11, SPDYE9, SPINK14, ST6GALNAC1, SYCP2, TAF15, TAF9B, TAS2R5, TBXT, TEX13C, TGDS, TIAM1, TIMD4, TKTL1, TMEM121B, TOMM20L, TRARG1, TRIM7, TRIM74, TTC9C, TUBB1, UGT1A7,
UMAD1, UPB1, VAV1, VEGFD, VTCN1, VWA5B2, VWC2, WFDC8, XKR5, ZNF208, ZNF277, ZNF549, ZNF695
